Hcc1428 Lted Post Ligand GSE154058 5
Homo sapiens, Enrichr library RNAseq Automatic GEO Signatures Human

Study: GSE154058
Set type: genes differentially expressed between conditions of a GEO RNA-seq study

Up-regulated or higher (250):
ABCA1, ABCA12, ABCA4, ABCC5, AC009060.1, ACER2, ACP6, ACSS3, ADIRF, AGTR1, ALCAM, ANK1, ANK3, APEX2, ARHGAP32, ARHGEF37, ARID5B, ATG2B, ATP8A1, ATXN3, ATXN7L1, AVIL, B4GALNT2, BCAS1, BIRC6,
BLNK, BMP4, BRAF, BRWD3, BTBD7, BTBD9, C9orf152, CA5B, CACNG8, CALCOCO1, CASP10, CBLB, CCDC92, CCNG2, CD164, CD47, CD55, CDK17, CDKL5, CEACAM5, CEACAM6, CEP290, CERS6, CFLAR, CHD6,
CLCA2, CLMN, COPB2, CPB1, CREB3L1, CSTA, CTD-2311M21.2, CTNND1, CTPS2, CTTNBP2NL, CX3CR1, CYBRD1, CYFIP2, CYP4B1, CYP4Z2P, CYSLTR1, DCAF4, DCP2, DDI2, DENND11, DEPP1, DIP2B, DNMBP, DPPA4, DSP,
DST, DYNC2H1, ELL2, EMP1, ENTPD5, EPB41L5, ERAP1, ERBB4, ETV6, F7, FAAHP1, FAM161B, FBXO32, FIRRM, FOXA1, FOXP1, FUT8, GAB1, GABRP, GATA3, GDPGP1, GLUD1, GPNMB, GPRC5A, GRM4,
GS1-114I9.3, HAS3, HBP1, HERC1, HERPUD1, HGSNAT, HIVEP1, HTR7P1, IL17RE, IRF6, ITPR1, ITPRIPL2, KCNMA1, KDM5A, KDM5B, KDM6A, KHNYN, KIAA1217, KITLG, KLHL24, KMO, KMT2C, KYNU, LGALS8, LIMA1,
LIPH, LMO7, LNPEP, LPIN2, LRBA, LRRK1, LTA4H, MAPRE2, MARF1, MB, MBOAT2, MGST3, MIA3, MINDY2, MPDZ, MRNIP, MTRNR2L10, MTRNR2L11, MUC16, MYO1B, MYO6, NBPF12, NBPF13P, NBPF14, NBPF19,
NBPF20, NBR1, NCALD, NCOA3, NEB, NEDD4L, NHSL2, NIBAN1, NPNT, NUDT4, ODF2L, ORC4, PABIR2, PALS1, PATJ, PAWR, PBX1, PCDH9, PCMTD2, PDZD2, PEX11A, PFKFB1, PHF20, PHLDA1, PHLDB2,
PIP, PKP2, PLBD2, PLCH1, PLTP, PLXNC1, POLR2J4, PPFIBP2, PRKAB2, PTPN1, RALGAPA1, REL, RFX5, RIN2, RNF144B, RNF152, RP11-111F16.2, RP11-123K3.4, RP11-47I22.4, RPAP2, SEL1L, SERINC3, SESN3, SHOX, SLC12A2,
SLC20A2, SLC4A8, SLC9A4, SMAD1, SORL1, SOX9, SP110, SPCS2P4, SPTLC2, SRARP, STS, SYNE1, SYNPO, SYTL2, TAB3, TACC1, TCAF2, TCEAL1, TCEAL3, TCEAL4, TET2, TM4SF1, TM4SF18, TMC5, TMEM135,
TMEM150C, TMEM268, TMTC3, TP53INP1, TRIM56, TTC39B, TXNIP, UBE2H, UGT3A1, USF3, USP49, UTRN, VGLL1, VPS13B, VPS45, VSIG10, WASHC5, YPEL2, ZDHHC16, ZKSCAN8, ZNF431, ZNF652, ZNF704, ZNF80, ZNF827

Down-regulated or lower (250):
TRIP13, H2BC21, HR, AURKB, CELSR2, EFNA3, RFC5, DSCC1, WDR76, GATA4, RECQL4, DNAJC9, E2F8, MEX3D, NECTIN1, MYBL1, PNMA1, LY6E, ID4, MAPT, MCM3, CAP2, FANCG, PTGES3, PPIF,
MCM6, PPP2R2C, HSPB8, TCF3, TP73, NBL1, UBQLN4, RNF223, KCNK6, FAM222A, CTXN1, CDCA7, TFF1, H3C2, H2BC8, TOMM40, ETNK2, THSD4, MICB, H4C14, STARD10, H2AC6, HOXC4, LRRC26, ZWINT,
TMPO, CITED4, PEG10, FKBP4, RAD54B, FOXK2, CCDC85B, SERPINA3, SLC2A1, TEDC2, PDZK1, EBP, H2BC26, TELO2, CHAF1A, H4C2, SYTL5, SLC3A2, H3C14, TCF19, H4C5, H2BC12, H2AC17, ENDOD1, HES1,
KIF12, ATAD2, IGFBP4, H2AC20, ZDHHC22, TICRR, ASF1B, H2AC13, ZNF703, HASPIN, FANCA, IER3, E2F2, PPM1J, H2BC9, ARMCX6, RHOD, ACTL6A, ELOVL2, HMGCS1, H4C11, H2AX, PLOD2, CDCA5, PAQR4,
H4C3, H3C7, H2AC21, RET, B4GALNT1, AMZ1, POLA2, E2F1, FABP5, RRM2, PITX1, SOCS3, NPY1R, H2AC16, H2BC15, A4GALT, MRPL12, MCM7, LIG1, RAD54L, SLC7A5, H2BC5, FCMR, MALL, CCND1,
POLR1G, ORC1, JUN, RAPGEFL1, CTD-3074O7.11, CCNE2, E2F7, CDC25A, IDI1, NOTCH1, ZNF367, GFRA1, H2AC12, PGLYRP2, COLGALT1, SEPTIN3, TMEM97, H1-4, MYBL2, EGR3, ATAD3A, CLSPN, MYC, OSGIN1, KRT13,
PRR13P5, WDR62, H2BC13, NKAIN1, SDK2, TFCP2L1, RIBC2, HMGB2, RBM24, SLC25A25, TYMS, AEN, FGFRL1, ADAMTS1, DHFR, TUBG1, H2AC8, MDC1, IL17RB, PNMA5, RAB37, PKIB, GREB1, CXXC5, CBFA2T3,
ALYREF, MASTL, CDT1, C1QTNF6, TK1, TUBB4B, PAGR1, KANK2, IRS1, CT62, YIF1B, EIF1AX, RARA, UNG, IL20, CHAF1B, EXO1, PSMC3IP, WNT4, SSBP4, PHLDA2, IFI30, NRARP, TUBB, MCM2,
PKMYT1, CDCA4, PITPNM2, TFDP1, POLD1, MBD3, BIRC5, H2BC17, MCM5, H1-5, TIMELESS, TMEM64, SYT12, NXPH3, AP2S1, ADAMTS15, DTL, C19orf48P, PGR, FEN1, PTGES, H2BC18, MCM10, STC2, ABAT,
H2BC7, UHRF1, DEK, H1-3, FAM111B, DCLRE1B, PRIMA1, CEP128, SRSF2, H2AC19, SLCO4A1, TGIF2, BRI3BP, STC1, MAPKAPK2, CDC45, SULF2, TPD52L1, KIFC1, DSCAM, H3C15, TIAM1, RP1-34B20.21, NHERF1, HAUS7
